Gene list: CPC006 TYKNU 6H-akt inhibitor iv-10.0
Species: Homo sapiens
Database: Enrichr library LINCS L1000 Chem Pert
Set type: genes differentially expressed after treatment with a drug or compound
Resource: https://clue.io/

Up-regulated or higher (111):
ACOX1, ADH5, AGL, AK2, AKAP9, ANKRD2, AOX1, APOE, APOOL, APRT, ARFRP1, ARHGAP11A, ARHGAP33, ARID5B, ARIH1, ASB6, ASF1B, ASIC2, ATP5MG, ATXN2L, AVIL, BCL2, BCLAF1, BSPRY, C11orf71,
C1orf54, CACNB2, CALM1, CASP1, CCDC59, CCKBR, CCND2, CDADC1, CDC5L, CEP104, CHD8, CLDN15, CLN8, CORO1A, CPNE6, CYP51A1, DICER1, DMWD, DNAAF2, DNAJB4, DNASE1L2, DYRK2, EPHA3, FAM149B1, FGA,
FGFR2, GCAT, GGT1, GJB5, GLP2R, GP9, GPAA1, GUCY1B1, GUCY1B2, GUF1, GYS1, H2BC4, H3C11, HEMK1, HNF4G, HOMER2, HSP90B1, HSPH1, IDH2, IGHM, IL13RA1, ITGB5, KLHL35, LMF2, LMO4,
LOC100499177, MBD2, MELK, MMP1, MROH9, NMT1, PAGR1, POLD4, PRCP, PTK2B, PTMA, PTPRF, PWP1, RGS10, SLC35A1, UTP14A, VIPAS39, ZNF586, ZNF783, ZNF787, ZNF79, ZNHIT1, ZNHIT2, ZNHIT3, ZNHIT6,
ZPBP, ZRSR2, ZSCAN12, ZSCAN16, ZSCAN2, ZWILCH, ZWINT, ZXDB, ZXDC, ZYX, ZZEF1

Down-regulated or lower (63):
- CUL9 (cullin 9)
- COL16A1 (collagen type XVI alpha 1 chain)
- DAB1 (DAB adaptor protein 1)
- IGFALS (insulin like growth factor binding protein acid labile subunit)
- ERBIN (erbb2 interacting protein)
- CEP97 (centrosomal protein 97)
- PTPN13 (protein tyrosine phosphatase non-receptor type 13)
- OGFOD2 (2-oxoglutarate and iron dependent oxygenase domain containing 2)
- HBB (hemoglobin subunit beta)
- ARHGAP33 (Rho GTPase activating protein 33)
- DNAJC12 (DnaJ heat shock protein family (Hsp40) member C12)
- CARD10 (caspase recruitment domain family member 10)
- GNAS (GNAS complex locus)
- IL6ST (interleukin 6 cytokine family signal transducer)
- IREB2 (iron responsive element binding protein 2)
- OGT (O-linked N-acetylglucosamine (GlcNAc) transferase)
- GTF3A (general transcription factor IIIA)
- PRY (PTPN13 like Y-linked)
- AFF3 (ALF transcription elongation factor 3)
- CDK10 (cyclin dependent kinase 10)
- AHCYL2 (adenosylhomocysteinase like 2)
- DKK3 (dickkopf Wnt signaling pathway inhibitor 3)
- CCNC (cyclin C)
- HTR2C (5-hydroxytryptamine receptor 2C)
- DEFB1 (defensin beta 1)
- XK (X-linked Kx blood group antigen, Kell and VPS13A binding protein)
- CDHR1 (cadherin related family member 1)
- GPRASP3 (G protein-coupled receptor associated sorting protein family member 3)
- HTR3A (5-hydroxytryptamine receptor 3A)
- CALM1 (calmodulin 1)
- CARMIL1 (capping protein regulator and myosin 1 linker 1)
- CUL4B (cullin 4B)
- KAT7 (lysine acetyltransferase 7)
- ELAC2 (elaC ribonuclease Z 2)
- ADRA1A (adrenoceptor alpha 1A)
- AGO2 (argonaute RISC catalytic component 2)
- CHN2 (chimerin 2)
- GOLT1B (golgi transport 1B)
- ITFG2 (integrin alpha FG-GAP repeat containing 2)
- IQSEC3 (IQ motif and Sec7 domain ArfGEF 3)
- CASKIN2 (CASK interacting protein 2)
- DSC2 (desmocollin 2)
- CD68 (CD68 molecule)
- XRCC4 (X-ray repair cross complementing 4)
- TAF6 (TATA-box binding protein associated factor 6)
- KHDRBS3 (KH RNA binding domain containing, signal transduction associated 3)
- WASHC3 (WASH complex subunit 3)
- GTF2IRD1 (GTF2I repeat domain containing 1)
- GPD2 (glycerol-3-phosphate dehydrogenase 2)
- ABCA1 (ATP binding cassette subfamily A member 1)
- CRK (CRK proto-oncogene, adaptor protein)
- ELK4 (ETS transcription factor ELK4)
- GTF2H2B (general transcription factor IIH subunit 2B (pseudogene))
- FKBP14 (FKBP prolyl isomerase 14)
- VARS1 (valyl-tRNA synthetase 1)
- ABI2 (abl interactor 2)
- SKIC8 (SKI8 subunit of superkiller complex)
- CROCCP2 (CROCC pseudogene 2)
- TAFAZZIN (tafazzin, phospholipid-lysophospholipid transacylase)
- PPID (peptidylprolyl isomerase D)
- ATP6V1E1 (ATPase H+ transporting V1 subunit E1)
- EHD2 (EH domain containing 2)
- DBH (dopamine beta-hydroxylase)
